# metergoline-5344

Organism: Homo sapiens
Source: Harmonizome dataset CMAP Signatures of Differentially Expressed Genes for Small Molecules
Set type: small molecule perturbation
Association: gene-small molecule associations by differential expression of gene following small molecule perturbation
Measurement: gene expression by microarray

Increased expression (98):
- RNF43 (ring finger protein 43)
- PC (pyruvate carboxylase)
- NOVA2 (NOVA alternative splicing regulator 2)
- SUPT6H (SPT6 homolog, histone chaperone and transcription elongation factor)
- BHLHE40 (basic helix-loop-helix family member e40)
- KLF4 (KLF transcription factor 4)
- HPS1 (HPS1 biogenesis of lysosomal organelles complex 3 subunit 1)
- TMEM62 (transmembrane protein 62)
- LYST (lysosomal trafficking regulator)
- MBOAT2 (membrane bound glycerophospholipid O-acyltransferase 2)
- IFIT1 (interferon induced protein with tetratricopeptide repeats 1)
- ZBTB22 (zinc finger and BTB domain containing 22)
- HABP4 (hyaluronan binding protein 4)
- DNAJB9 (DnaJ heat shock protein family (Hsp40) member B9)
- MMP16 (matrix metallopeptidase 16)
- DUSP4 (dual specificity phosphatase 4)
- SEMA3F (semaphorin 3F)
- MZF1 (myeloid zinc finger 1)
- DDIT4 (DNA damage inducible transcript 4)
- EGR1 (early growth response 1)
- ZER1 (zyg-11 related cell cycle regulator)
- ZBTB17 (zinc finger and BTB domain containing 17)
- SLC7A11 (solute carrier family 7 member 11)
- PDCD6 (programmed cell death 6)
- CTBP2 (C-terminal binding protein 2)
- SFXN3 (sideroflexin 3)
- CPED1 (cadherin like and PC-esterase domain containing 1)
- NRG2 (neuregulin 2)
- GABBR2 (gamma-aminobutyric acid type B receptor subunit 2)
- HRK (harakiri, BCL2 interacting protein)
- GNG3 (G protein subunit gamma 3)
- WDTC1 (WD and tetratricopeptide repeats 1)
- TTLL3 (tubulin tyrosine ligase like 3)
- RO60 (Ro60, Y RNA binding protein)
- ZNF710 (zinc finger protein 710)
- TRIM2 (tripartite motif containing 2)
- WNT6 (Wnt family member 6)
- SLC1A4 (solute carrier family 1 member 4)
- ARHGEF2 (Rho/Rac guanine nucleotide exchange factor 2)
- TNFAIP3 (TNF alpha induced protein 3)
- CGA (glycoprotein hormones, alpha polypeptide)
- STX1A (syntaxin 1A)
- PLA2G3 (phospholipase A2 group III)
- RBPMS (RNA binding protein, mRNA processing factor)
- OASL (2'-5'-oligoadenylate synthetase like)
- INSIG1 (insulin induced gene 1)
- MAFF (MAF bZIP transcription factor F)
- MAST3 (microtubule associated serine/threonine kinase 3)
- FMOD (fibromodulin)
- NKIRAS2 (NFKB inhibitor interacting Ras like 2)
- PLCG1 (phospholipase C gamma 1)
- KCNK10 (potassium two pore domain channel subfamily K member 10)
- STAG3L1 (STAG3 cohesin complex component like 1 (pseudogene))
- ZNF532 (zinc finger protein 532)
- PDE8B (phosphodiesterase 8B)
- OAS2 (2'-5'-oligoadenylate synthetase 2)
- PPP1R15A (protein phosphatase 1 regulatory subunit 15A)
- SREK1IP1 (SREK1 interacting protein 1)
- PER1 (period circadian regulator 1)
- INHBA (inhibin subunit beta A)
- POFUT1 (protein O-fucosyltransferase 1)
- ITGA3 (integrin subunit alpha 3)
- CNNM2 (cyclin and CBS domain divalent metal cation transport mediator 2)
- GEM (GTP binding protein overexpressed in skeletal muscle)
- LARP6 (La ribonucleoprotein 6, translational regulator)
- DLK2 (delta like non-canonical Notch ligand 2)
- ATF3 (activating transcription factor 3)
- CEP164 (centrosomal protein 164)
- KDM4B (lysine demethylase 4B)
- VAMP1 (vesicle associated membrane protein 1)
- KIF13B (kinesin family member 13B)
- VPS9D1 (VPS9 domain containing 1)
- ZNF446 (zinc finger protein 446)
- TRIM29 (tripartite motif containing 29)
- SSBP3 (single stranded DNA binding protein 3)
- GBF1 (golgi brefeldin A resistant guanine nucleotide exchange factor 1)
- MMP19 (matrix metallopeptidase 19)
- PLEKHG6 (pleckstrin homology and RhoGEF domain containing G6)
- CALCOCO1 (calcium binding and coiled-coil domain 1)
- KLHL24 (kelch like family member 24)
- TRAK1 (trafficking kinesin protein 1)
- NEAT1 (nuclear paraspeckle assembly transcript 1)
- CHAC1 (ChaC glutathione specific gamma-glutamylcyclotransferase 1)
- APOL6 (apolipoprotein L6)
- MON2 (MON2 regulator of endosome-to-Golgi trafficking)
- EFR3B (EFR3 homolog B)
- DDIT3 (DNA damage inducible transcript 3)
- TENT5C (terminal nucleotidyltransferase 5C)
- MAP4 (microtubule associated protein 4)
- VASH2 (vasohibin 2)
- ISG20 (interferon stimulated exonuclease gene 20)
- PLEC (plectin)
- IRS2 (insulin receptor substrate 2)
- CHKB (choline kinase beta)
- AIM2 (absent in melanoma 2)
- HSD17B7 (hydroxysteroid 17-beta dehydrogenase 7)
- SLC23A2 (solute carrier family 23 member 2)
- C22orf46P (chromosome 22 open reading frame 46, pseudogene)

Decreased expression (98):
PALS1 PP14571 PPT2 MAFB RRP9 STK16 LIAS DNAJC24 FABP5 EXOSC9 UTP6 MKLN1 PCID2 SLC27A6 EOGT NPM3 GUF1 BRIX1 UBE2S LOC100287590 MBTPS2 H2AC14 SLC35F5 DUSP12 IFI6
LACTB2 PCTP TXLNG DBR1 PRKAB2 ERH PKN1 POLR3F BRIP1 RASA2 DCPS HACD3 NEIL3 TAF5L CASD1 EVPL PIGH DTWD1 SACS PLPP2 PSMB10 TRAPPC13 ZNF787 LMNB1 BCAS4
PPAN WDR3 CBR4 MEIS1 GATC ECHDC3 MRPL19 CAMKMT FEM1C DHRS7B LOC730101 BAG2 ZNF124 ASPSCR1 H1-3 RPL39L CHRNA5 COCH PAQR3 ZNF675 NPY5R RARS1 NDE1 TMEM38B AUH
CENPQ KBTBD4 METTL16 GTF2I GTPBP6 SLC35A5 PUS7L PDSS2 TRMU TSPAN1 MAD2L1 GTPBP3 ZNHIT2 RMND1 GDE1 CTSV SPIDR C1orf216 PDSS1 JMJD1C THAP1 CDC37 ACYP2
